# Gateway Sars-Cov-2 Olfactory Neuroepithelium GSE151973 1

Organism: Homo sapiens
Source: Enrichr library RNAseq Automatic GEO Signatures Human
Set type: genes differentially expressed between conditions of a GEO RNA-seq study

Up-regulated or higher (250):
AC026369.1, AC127070.1, ACAA2, ACNATP, ACSL6, ACTL6B, ADCY3, ADD2, ADGRL3, AFAP1L2, AL034550.1, ANK2, ANKRD55, ANO2, APLP1, ARHGDIG, ARL14EPL, ASPNAT, ASTN1, ATP8A2, B4GALNT4, BARX1, BNC2, BRINP2, BRSK1,
C4orf50, C6orf141, CADPS, CALB2, CAMKV, CARTPT, CCDC184, CECR2, CELF3, CHGA, CHGB, CHKB-CPT1B, CHST8, CIB2, CLDN11, CNGA2, CNGB1, CNN3, CNTNAP4, CPLX2, CYP2G1P, CYP2G2P, DCLK1, DCLK3, DCX,
DEPDC7, DPYSL5, DUSP26, EBF2, EBF3, EBF4, ECEL1, EEF1A2, EFR3B, ELAVL3, ELAVL4, EMILIN3, EPO, ERMN, FADS2, FAM107A, FAM131B, FAM171A2, FNDC4, FNDC5, FREM1, FSTL5, FZD2, GABBR2, GALNT8,
GAP43, GDF11, GFRA2, GFY, GLIPR1, GLYATL3, GNG8, GPM6A, GPR171, GPX6, GRIK5, GSC, HECW1, HLF, HMGCLL1, HSPA2, IGFBPL1, IGSF8, INSM1, IQCJ, JAKMIP1, KCNH4, KCNJ9, KIAA1210, KIF12,
KIF1A, KIF3C, KIF5A, KIF5C, KIRREL2, LHX2, LINGO2, LPGAT1, LRP2, LRRC15, LRTM2, MAGED4B, MDGA2, MFAP3L, MPP2, MTCL3, MTUS2, MYT1, MYT1L, NAP1L3, NCAM1, NDRG4, NECAB1, NECAB2, NEFL,
NHLH1, NOL4, NPY2R, NRXN1, NT5C1A, NXPH3, OFCC1, OLFM1, OLIG1, OLIG2, OMP, OR10A6, OR2AG2, OR2M3, OR2T10, OR2T2, OR2V1, OR2V2, OR4E1, OR4K17, OR4K2, OR4M1, OR5A2, OR5AN1, OR5AQ1P,
OR5K1, OR5V1, OTOG, PAK3, PAMR1, PCDH10, PCDH8, PCDH9, PCK1, PCSK6, PDE1C, PDGFD, PDIA2, PDZD4, PEX5L, PHB1P18, PLPPR1, PPFIA2, PPP1R16B, PRSS33, PRSS36, PTPRR, PURG, PWWP3B, PYGO1,
RASSF2, RD3, RFX8, RIMS2, RIMS3, RNF150, ROBO2, ROR1, RP11-474C8.5, RP11-577H5.5, RPL17P19, RTP1, RTP2, RUNDC3A, SCG5, SCN3A, SCN9A, SEC14L2, SEPTIN3, SERTM2, SH3GL2, SLC14A1, SLC17A3, SLC17A6, SLC18A2,
SLC24A4, SLC38A8, SLC8A2, SLCO1A2, SMIM35, SNAP25, SNAP91, SORCS1, SOX11, SPOCK2, SPSB4, SPTB, SPTBN4, STK32A, STMN2, STMN3, STMN4, STOM, SULT4A1, SV2A, SV2B, SVOP, SYNGR3, SYP, SYT1,
SYT11, SYT14, SYT4, SYT6, TDRP, TEX15, TKTL1, TMEFF1, TMEM132C, TMEM151B, TMEM163, TMEM72, TMPRSS6, TMPRSS9, TRARG1, TRIB3, TRIM43, TTBK1, TTC9B, TUBB3, UGT3A2, UNCX, XKR7, ZAN, ZCCHC12

Down-regulated or lower (250):
GNB2, SCAMP2, ECE2, EPB41L1, MAPK6P3, AC007192.4, KLF3, TTC39C, SLC60A1, CA1, RWDD4, RIN2, TNFSF10, MYO5B, RNF144B, FAM114A1, LRRFIP1, B3GALT5, CDCA2, N4BP1, GPRC5A, MIDN, OR5BA1P, CHMP4C, QSOX1,
CD200R1, GPD1L, RAB27B, BAG1, KRT15, PLK3, SLC35C1, CYP2F1, AP1G1, TDP1, TMEM71, RASSF5, RP11-96O20.4, CCNK, GUCY2C, SPINK5, ANKRD36C, ARHGAP32, EIF1, FAM3B, BTRC, KRT20, RBM47, EEF2K, CA12,
HPS5, GSR, ADARB2, PAX7, HORMAD1, RP11-225N10.3, CRYBG1, KRT23, RAD51AP2, RPLP0, CEACAM6, FOXQ1, MAL2, EIF4EBP2, CTAGE8, MYO5C, GRHL2, CLDN1, RPL3P4, AGA, LGALS3, ADGRF1, RP11-385D13.1, SDCBP2, SLC9A8,
SERPINB4, TTC39A, PABPC1, MCTP2, IRX5, CA13, TNPO1P3, FAM117B, BRME1, PSG5, YBX3, S100P, MIA2, CIMAP2, GPRC5C, EFHD2, CROT, SYTL4, HSPA4L, TPRG1L, TRPV6, CDCA8, CCNB2, ENTPD7, PTPRF,
PIP4K2C, FXYD3, TYR, ZBTB33, DCAF12, SRD5A3, KLK11, SOSTDC1, ABLIM1, KIT, RP11-720N19.1, TNFSF9, SERPINB10, RP11-477J21.2, ZFP36L1, AC159540.14, FUT3, FTSJ1, FA2H, AHNAK2, PSME4, MAP2K3, CDC42EP4, AC023283.1, FOSB,
RPS6KA3, GALNT7, ATP12A, ZFP36L2, NIPAL3, TBC1D8, CDC20, MTF1, C6orf132, AC096949.1, WNT10A, DSG2, RP11-82O19.2, C1orf116, RPL17P11, ING2, RP11-61N20.3, CDH1, C1GALT1, TLR1, IDH2, DEPDC1B, AC024592.12, PTPRZ1, CLCA4,
GNAI1, RRP12, VPS37C, SDR16C5, CAPN2, EPS8L2, PARP4, CDH13, PCDH1, CLCF1, BMP3, ABHD17C, RPL27, GNL3, SH2D4A, CYP27B1, PIK3CB, GABRE, RP11-894J14.5, HP, SYPL1, EDAR, HSPE1-MOB4, GALNT5, SRP68,
GNE, SQOR, CYP4F12, TCEA3, AC012501.3, VAMP8, TMPRSS4, SLC50A1, CICP4, ELL2, KRT12, RGCC, PER2, PITRM1, VTI1B, CLOCK, PEDS1-UBE2V1, RP11-90O23.1, FAM3C, RP11-534L20.4, PLEKHH2, MACC1, TES, GTF2IP11, TNFRSF21,
PHB1P15, ATL2, BACE2, KLF4, MEIS1, XX-FW81066F1.2, RAPH1, ABCA12, FGFR2, NEBL, FUT2, IKZF2, CH17-258A22.4, C22orf23, POLR2A, TAGLN2, NCEH1, LGALS8, HCAR3, ZNF750, EHF, BIRC5, ATP8B1, MTFR1, ADIPOR1,
NHSL3, MYO1D, GPR39, CTD-3214H19.4, AC094019.4, CTSD, ADGRE5, PTER, TMEM171, CTSB, CEACAM5, CASZ1, IL19, ESRP2, SPTSSB, GALNT3, EGFR, ITGA2, BRIP1, DLX5, MUC4, TLR5, TC2N, LRIG3, PPTC7

Study: GSE151973
